Organism: Homo sapiens
Source: Enrichr library LINCS L1000 Chem Pert
Set type: genes differentially expressed after treatment with a drug or compound
Resource: https://clue.io/

Up-regulated or higher (98):
- IFT81 (intraflagellar transport 81)
- CCR9 (C-C motif chemokine receptor 9)
- KIR3DL1 (killer cell immunoglobulin like receptor, three Ig domains and long cytoplasmic tail 1)
- REEP5 (receptor accessory protein 5)
- DICER1 (dicer 1, ribonuclease III)
- PPAN (peter pan homolog)
- MYL9 (myosin light chain 9)
- HLF (HLF transcription factor, PAR bZIP family member)
- ALPG (alkaline phosphatase, germ cell)
- ATP2B3 (ATPase plasma membrane Ca2+ transporting 3)
- ZNF83 (zinc finger protein 83)
- KAT6B (lysine acetyltransferase 6B)
- DHRS7 (dehydrogenase/reductase 7)
- AKR1B1 (aldo-keto reductase family 1 member B)
- RB1 (RB transcriptional corepressor 1)
- PRCP (prolylcarboxypeptidase)
- HLTF (helicase like transcription factor)
- ZNF586 (zinc finger protein 586)
- KERA (keratocan)
- KCND3 (potassium voltage-gated channel subfamily D member 3)
- NUDT7 (nudix hydrolase 7)
- ESR1 (estrogen receptor 1)
- ARL6IP1 (ARL6 interacting reticulophagy regulator 1)
- SYK (spleen associated tyrosine kinase)
- HSPH1 (heat shock protein family H (Hsp110) member 1)
- IFNAR1 (interferon alpha and beta receptor subunit 1)
- CCR1 (C-C motif chemokine receptor 1)
- AASS (aminoadipate-semialdehyde synthase)
- FAH (fumarylacetoacetate hydrolase)
- PRPF4 (pre-mRNA splicing tri-snRNP complex factor PRPF4)
- ALDOB (aldolase, fructose-bisphosphate B)
- PHGDH (phosphoglycerate dehydrogenase)
- CCND3 (cyclin D3)
- AP2S1 (adaptor related protein complex 2 subunit sigma 1)
- BFSP2 (beaded filament structural protein 2)
- ATP2A3 (ATPase sarcoplasmic/endoplasmic reticulum Ca2+ transporting 3)
- IFNA2 (interferon alpha 2)
- HACL2 (2-hydroxyacyl-CoA lyase 2)
- CACNA1G (calcium voltage-gated channel subunit alpha1 G)
- DNAJC9 (DnaJ heat shock protein family (Hsp40) member C9)
- KCNK7 (potassium two pore domain channel subfamily K member 7)
- AMZ2 (archaelysin family metallopeptidase 2)
- C5 (complement C5)
- RITA1 (RBPJ interacting and tubulin associated 1)
- LAP3 (leucine aminopeptidase 3)
- ASGR2 (asialoglycoprotein receptor 2)
- CD40 (CD40 molecule)
- MAPKBP1 (mitogen-activated protein kinase binding protein 1)
- IGHM (immunoglobulin heavy constant mu)
- GYG2 (glycogenin 2)
- BSPRY (B-box and SPRY domain containing)
- HNF4A (hepatocyte nuclear factor 4 alpha)
- HMGA2 (high mobility group AT-hook 2)
- AMT (aminomethyltransferase)
- HADHA (hydroxyacyl-CoA dehydrogenase trifunctional multienzyme complex subunit alpha)
- LARP1 (La ribonucleoprotein 1, translational regulator)
- CREB3L1 (cAMP responsive element binding protein 3 like 1)
- CORO1A (coronin 1A)
- HNRNPAB (heterogeneous nuclear ribonucleoprotein A/B)
- HNF4G (hepatocyte nuclear factor 4 gamma)
- CD4 (CD4 molecule)
- COPZ2 (coat protein complex I subunit zeta 2)
- JAK3 (Janus kinase 3)
- ITM2B (integral membrane protein 2B)
- CCDC59 (coiled-coil domain containing 59)
- KNL1 (kinetochore scaffold 1)
- AQP9 (aquaporin 9)
- CA12 (carbonic anhydrase 12)
- HFE (homeostatic iron regulator)
- ARHGEF3 (Rho guanine nucleotide exchange factor 3)
- NREP (neuronal regeneration related protein)
- TMCO1 (transmembrane and coiled-coil domains 1)
- CD44 (CD44 molecule (IN blood group))
- C11orf71 (chromosome 11 open reading frame 71)
- GAPDH (glyceraldehyde-3-phosphate dehydrogenase)
- DVL1 (dishevelled segment polarity protein 1)
- PTK2B (protein tyrosine kinase 2 beta)
- HDAC6 (histone deacetylase 6)
- PTMA (prothymosin alpha)
- ADCY2 (adenylate cyclase 2)
- C6orf47 (chromosome 6 open reading frame 47)
- CENPC (centromere protein C)
- UTP14A (UTP14A small subunit processome component)
- HSP90B1 (heat shock protein 90 beta family member 1)
- SPR (sepiapterin reductase)
- CSTF2 (cleavage stimulation factor subunit 2)
- PODNL1 (podocan like 1)
- FOXG1 (forkhead box G1)
- ARID5B (AT-rich interaction domain 5B)
- EML3 (EMAP like 3)
- BBX (BBX high mobility group box domain containing)
- ALDH3B1 (aldehyde dehydrogenase 3 family member B1)
- NOTCH1 (notch receptor 1)
- SH3BP5 (SH3 domain binding protein 5)
- BCLAF1 (BCL2 associated transcription factor 1)
- ATG9A (autophagy related 9A)
- ABHD2 (abhydrolase domain containing 2, acylglycerol lipase)
- ANK2 (ankyrin 2)

Down-regulated or lower (80):
- ACOT7 (acyl-CoA thioesterase 7)
- ACRV1 (acrosomal vesicle protein 1)
- ACTL7A (actin like 7A)
- AFM (afamin)
- ALDH6A1 (aldehyde dehydrogenase 6 family member A1)
- ANK2 (ankyrin 2)
- AOAH (acyloxyacyl hydrolase)
- AP1S1 (adaptor related protein complex 1 subunit sigma 1)
- AREG (amphiregulin)
- ARHGAP15 (Rho GTPase activating protein 15)
- ARHGAP32 (Rho GTPase activating protein 32)
- ARHGAP33 (Rho GTPase activating protein 33)
- ARHGEF18 (Rho/Rac guanine nucleotide exchange factor 18)
- ARMH3 (armadillo like helical domain containing 3)
- ASMT (acetylserotonin O-methyltransferase)
- ASS1 (argininosuccinate synthase 1)
- ATP2B1 (ATPase plasma membrane Ca2+ transporting 1)
- B4GALT3 (beta-1,4-galactosyltransferase 3)
- BAIAP3 (BAI1 associated protein 3)
- BEX4 (brain expressed X-linked 4)
- BRD4 (bromodomain containing 4)
- CA14 (carbonic anhydrase 14)
- CASK (calcium/calmodulin dependent serine protein kinase)
- CASKIN2 (CASK interacting protein 2)
- CCDC40 (coiled-coil domain 40 molecular ruler complex subunit)
- CLEC7A (C-type lectin domain containing 7A)
- COPB2 (coat protein complex I subunit beta 2)
- COPS7B (COP9 signalosome subunit 7B)
- CPOX (coproporphyrinogen oxidase)
- CRISP3 (cysteine rich secretory protein 3)
- CRK (CRK proto-oncogene, adaptor protein)
- CST6 (cystatin E/M)
- DAXX (death domain associated protein)
- DIDO1 (death inducer-obliterator 1)
- DSP (desmoplakin)
- DTNA (dystrobrevin alpha)
- DTX2 (deltex E3 ubiquitin ligase 2)
- DVL2 (dishevelled segment polarity protein 2)
- DYRK1B (dual specificity tyrosine phosphorylation regulated kinase 1B)
- EIF2B3 (eukaryotic translation initiation factor 2B subunit gamma)
- EIF5A (eukaryotic translation initiation factor 5A)
- ELK4 (ETS transcription factor ELK4)
- EPB41L1 (erythrocyte membrane protein band 4.1 like 1)
- GABBR1 (gamma-aminobutyric acid type B receptor subunit 1)
- GATA3 (GATA binding protein 3)
- GFPT1 (glutamine--fructose-6-phosphate transaminase 1)
- GJD2 (gap junction protein delta 2)
- GLUD2 (glutamate dehydrogenase 2)
- GMNN (geminin DNA replication inhibitor)
- GNAT1 (G protein subunit alpha transducin 1)
- GNL3L (G protein nucleolar 3 like)
- HBB (hemoglobin subunit beta)
- HUNK (hormonally up-regulated Neu-associated kinase)
- HUS1 (HUS1 checkpoint clamp component)
- IDH3A (isocitrate dehydrogenase (NAD(+)) 3 catalytic subunit alpha)
- IPO13 (importin 13)
- JPT2 (Jupiter microtubule associated homolog 2)
- LBP (lipopolysaccharide binding protein)
- MBNL1 (muscleblind like splicing regulator 1)
- NALF2 (NALCN channel auxiliary factor 2)
- NUBP2 (NUBP iron-sulfur cluster assembly factor 2, cytosolic)
- P2RY14 (purinergic receptor P2Y14)
- P2RY2 (purinergic receptor P2Y2)
- PDE4DIP (phosphodiesterase 4D interacting protein)
- PRKCI (protein kinase C iota)
- PTPRC (protein tyrosine phosphatase receptor type C)
- PVR (PVR cell adhesion molecule)
- RABEPK (Rab9 effector protein with kelch motifs)
- RASSF2 (Ras association domain family member 2)
- RBCK1 (RANBP2-type and C3HC4-type zinc finger containing 1)
- RPL39L (ribosomal protein L39 like)
- SEC63 (SEC63 protein translocation regulator)
- SMC4 (structural maintenance of chromosomes 4)
- STK10 (serine/threonine kinase 10)
- TALDO1 (transaldolase 1)
- TANC2 (tetratricopeptide repeat, ankyrin repeat and coiled-coil containing 2)
- TLR4 (toll like receptor 4)
- UBE3C (ubiquitin protein ligase E3C)
- WASHC3 (WASH complex subunit 3)
- YRDC (yrdC N6-threonylcarbamoyltransferase domain containing)

Gene list: CPC014 HCC515 6H-BRD-K69852452-10.0
